Set: CPC006 A375 24H-BRD-K53414658-10.0
Species: Homo sapiens
Database: Enrichr library LINCS L1000 Chem Pert
Set type: genes differentially expressed after treatment with a drug or compound
Resource: https://clue.io/

Up-regulated or higher (172):
ABCE1, ABI2, ABI3BP, ACBD3, ACO2, ACTG1, ADNP, AFF1, AKAP13, AKR1C2, AKT2, ALDH1L1, ALG6, ANAPC5, ANGEL2, ANK1, ANKMY1, ANXA2P1, ANXA2P2, APOE, APRT, ARHGAP33, ASCL1, ATF2, ATP2A3,
ATXN10, ATXN2L, BRD3OS, CA3, CACNA1D, CAMP, CASP1, CBLL1, CCDC177, CCDC25, CCDC91, CDC25B, CDS2, CLPX, CMAS, CNOT4, CRCP, CRH, CRYZ, CYP2E1, CYP4B1, DAP, DCAF11, DCAF6, DCC,
DDB2, DEFB1, DGCR6L, DLGAP2, DNMT3L, DST, DSTNP2, DYNC1LI2, EBP, EI24, ELOVL6, EPOR, ESM1, ETV2, EVI5, FASTKD2, FBXO24, FGFR2, FOXI1, FOXM1, FUBP1, GABPB1, GART, GATAD1, GFPT1,
GJD2, GNL3L, GREM1, GRIN1, H3C3, HBB, HERC5, HIC2, HMGXB4, HOXC5, HRH1, HUS1, IDUA, IFNW1, IFT122, IFT74, IFT81, IGF1R, IGHM, IL12A, IL22RA1, IL6ST, INPP5B, INPP5D, INTS9,
IQCK, ITGB5, KCND2, KCNMA1, KDM4A, KLHL20, KLHL26, KRT31, L1CAM, MAGOHB, MAPRE3, MARS1, MLEC, NPFFR1, NPR2, NPY4R, NR0B1, NR0B2, NR1H2, NR2F6, NR3C1, NR4A3, NRG1, NRXN2, NVL,
PACSIN3, PGAM1, PKP3, PLPBP, POLR1HASP, PPFIBP2, PPP2R5B, PPP2R5D, PPP3R1, PRDM5, PRPF18, PRR14, PTK2B, PYCR3, RAD50, RELB, RTN3, SIGLEC8, STAMBP, SYNE2, TAF1A, TALDO1, TANC2, TAPBPL, TAX1BP1,
TBC1D1, TCF12, TCTA, TIMP3, TJP1, TMEM39A, UBQLN2, WASHC3, WSB1, YME1L1, ZNF148, ZNF329, ZNF839, ZNF84, ZNF93, ZNRF4, ZP2, ZRSR2, ZSCAN12, ZSCAN16, ZYX, ZZEF1

Down-regulated or lower (259):
NOP14-AS1, ABHD2, CHMP1B, ARIH2, KHDC4, FAM215A, GAS7, ATP5MJ, FUBP1, PLOD3, FOLH1, ARHGAP26, ANKRD36BP2, COX6A1, CD59, CHST3, EED, PPIL2, DDOST, HLA-DRA, DSCC1, CDC40, APC2, CALR, ADGRE3,
ZC2HC1C, GAP43, EXOSC4, PTK2, BABAM2, FLOT1, H3C11, SLC37A4, GHITM, EPHA3, CLDN9, DFFA, HCG4, ARHGEF2, ARL1, ITGB5, WASF3, CD86, CDC14B, LINC01565, GIP, GNAS, AP1M2, CHRNA4, GOLGA7,
ALOX12B, AQP1, LAGE3, CDK14, ESRRA, EIF4G1, PPP1R13B, BET1, NUSAP1, SH3BP5, CDC123, AMZ2, BCAT1, GUCY1A2, TGFBR2, PSME2, CYP2C9, APP, H2BC5, GABRG2, IKBKE, JMJD6, FGFR2, ANKRD27, ARHGAP25,
EIF3M, ASB1, DUSP3, AAK1, OPLAH, CYP3A43, H2AC8, GABPB1, FXYD5, EPO, HLA-DMA, RPN1, ADAM5, GTF2A1, RUVBL1, ANXA5, RPL39L, RRP8, GMPR2, BACH1, CD84, ASNS, ARMC9, CDKL5, LSR,
CDKN2D, EIF4EBP1, CYB5R3, BRD3, DYNC1H1, CDH18, ANKLE2, GFI1B, SACK1E, CDK17, AP4S1, ARMCX5, GDF2, ARSB, ACOT13, BTN3A1, HAMP, STAT5B, GRK3, YJU2, PIGB, HAL, EHMT1, FN3KRP, ASXL1,
GMIP, NENF, GGTLC2, ABCD1, ARMC8, KIFBP, UBE2A, GRN, GORASP2, H2BC9, ATP6AP2, GPX7, DCAKD, DNAJC1, AKT1, CASP3, FGF18, CNOT4, CDC42EP3, SMC4, ARHGEF40, DHRS2, ALOX12, EPHA4, COL11A2,
CES3, ARHGEF10, ACSBG1, HMGCS1, COX5B, RALGDS, ARHGAP22, ACTR5, AMH, CEP290, DEGS1, CD6, ASIC2, ATP8B4, TFDP1, GUCA2B, ANO10, IL1B, APPBP2, CDC14A, OXCT1, GNPDA1, CETP, HROB, ALOX5,
CDC16, BHMT, BGN, CCL5, ASTN1, ELF5, COL10A1, AMD1, GPATCH3, GK, EGFR, GTPBP4, PTPN1, ANXA3, ENPP1, PTPRC, HFE, CRK, CXCL13, BCL6, CD47, CENPC, PTPN21, KIF14, ARRB2,
FAM149B1, ADCY1, ANKRD55, ERI2, HCN2, CENPA, ELOVL5, C7, CREBZF, TMEM230, FERMT2, HNRNPC, CEP131, TIMM9, MRM2, MBTPS1, CIAO3, FRAT2, CARMIL1, COL4A6, CADM4, GNB3, ADCY2, CROCC, FUT2,
ELMO1, COA1, CHD9, COL5A1, ARL2, CDC42EP2, GPR25, GABRA5, APAF1, ANKHD1, DOT1L, DAXX, HGF, ADGRA2, FKBP6, ACTB, ARFIP1, EML3, H2AC4, FXYD3, DTNB, TIMM17B, FRAT1, MYL9, DBN1,
HMG20B, DDX5, AMBRA1, CYP2D6, HPCA, ALAD, GNA11, TRAM2, H2AC6
